CRCGN010_HEPG2_24H:H01
Homo sapiens, Harmonizome dataset Carcinogenome Chemical Perturbation Carcinogenicity Signatures

methenamine 39.8 um perturbation at 24 h in HEPG2 (Carcinogenome)

Set type: small molecule perturbation
Association: gene-small molecule perturbation associations by differential expression of gene following small molecule perturbation
Measurement: gene expression by L1000 assay

Increased expression (26):
NUDT9 MAPKAPK5 SLC5A6 HLA-DMA AMDHD2 MINDY1 C2CD2 UBQLN2 CHMP6 RPL39L LCN2 HOXA10 ABCC5 CIAO3 CXCL2 PACSIN3 IKZF1 STXBP1 PPIC NFIL3 MAP7 PPARG DYNLT3 RRS1 PFKL
CEBPZ

Decreased expression (21):
- ZNF586 (zinc finger protein 586)
- TLR4 (toll like receptor 4)
- TARBP1 (tRNA guanosine 2 -O-methyltransferase TARBP1)
- DDIT4 (DNA damage inducible transcript 4)
- GTF2A2 (general transcription factor IIA subunit 2)
- SLC7A5 (solute carrier family 7 member 5)
- CHMP4B (charged multivesicular body protein 4B)
- MRPS2 (mitochondrial ribosomal protein S2)
- CNDP2 (carnosine dipeptidase 2)
- SMNDC1 (survival motor neuron domain containing 1)
- VDAC1 (voltage dependent anion channel 1)
- ZDHHC6 (zDHHC palmitoyltransferase 6)
- CASP7 (caspase 7)
- SLC35F2 (solute carrier family 35 member F2)
- RFC2 (replication factor C subunit 2)
- OXA1L (OXA1L mitochondrial inner membrane insertase)
- MAPK13 (mitogen-activated protein kinase 13)
- HIF1A (hypoxia inducible factor 1 subunit alpha)
- GNAS (GNAS complex locus)
- CHIC2 (cysteine rich hydrophobic domain 2)
- ZNF322 (zinc finger protein 322)
